# Insoluble Proteins Enriched In Brain Of 8 Wk R6/2 Mice Vs WT PMID29166617

Organism: Mus musculus
Source: Enrichr library HDSigDB Mouse 2021
Set type: gene signatures collected for Huntington's disease research
Resource: https://www.hdinhd.org/

Genes (36):
Adnp, Adrm1, Aff4, Akap12, Arl6ip4, Atg9a, Atp2b4, Atrx, Bod1, Bptf, Cstf3, Gng2, Hspa4, Kmt2a, Luc7l, Luc7l2, Marcks, Mecp2, Ncam1, Nemf, Pdcd11, Phf6, Pold3, Prdx2, Prpf4b,
Rbm28, Rbmx2, Reps2, Rrp15, Sart1, Sod1, Stx7, Tardbp, Thrap3, Tln1, Trip12

Study: PMID:29166617
